Gene list: NBQX
Species: Homo sapiens
Database: Enrichr library LINCS L1000 Chem Pert Consensus Sigs
Set type: genes differentially expressed after treatment with a drug or compound
Resource: https://maayanlab.cloud/sigcom-lincs/#/Download

Up-regulated or higher (247):
ABCB7, ABCC1, ACOX2, ADAMDEC1, ADGRA3, ADGRE1, ADIPOR2, ADIRF, AHNAK2, AKAP12, AKR1B10, ALOX5, AMDHD2, AOPEP, ARHGDIB, ARHGEF6, ARID5B, ASPN, ATP5MC2, BAMBI, BBOX1, BLNK, CCNB1IP1, CCNB2, CCT2,
CD163, CD81, CD9, CD99, CDC25B, CDCA4, CGA, CHD7, COLEC12, CP, CRABP2, CRYBG1, CSGALNACT1, CSRP1, CTNNB1, CTSC, CXADR, CXCL10, CYFIP1, CYP1A1, CYP1A2, DCK, DEFA5, DEFA6, DICER1,
DIO2, DNAJB6, DNAJC15, DNMT3B, DPYSL3, DSG2, DSTN, DUSP6, EHBP1, ELK3, ENTPD4, EPB41L4B, ETS2, F2RL1, FABP5, FAM13A, FCER1G, FCGBP, FERMT2, FGFR3, FLT3, FOXF1, FOXF2, FPGS, FRY,
FSD1, GADD45B, GALNT7, GID8, GINS1, GNA15, GNAI1, GPX2, GSTZ1, HACD3, HERC5, HHEX, HLA-DRA, HMGN5, HPGD, HPSE, IARS2, ID1, IFI16, IFI44L, IGSF1, IGSF3, IKBKE, ISG20, KCNMB4,
KIF20A, KLK12, KLK7, KRT18, KRT6A, KRT6B, KRT7, KRT8, KYNU, LAPTM5, LGALS1, LMO4, LPAR6, LRIG1, MAFB, MAP2K5, MAP7, MAST2, MDFIC, MEIS2, MET, MOK, MS4A4A, MS4A6A, MST1,
MT1E, MT1F, MT1G, MT1H, MT1X, MT2A, MTCL1, MXRA7, MYL6B, NAB1, NDRG3, NDUFA9, NELL1, NGDN, NOP16, NOP56, NQO1, NR3C1, NRN1, NUP107, NXN, OXA1L, PAFAH1B1, PAX6, PCLAF,
PCNA, PCP4, PDGFC, PELI2, PFKP, PFN2, PI3, PIN1, PLEKHF2, PLN, PLS3, PMP22, POLR1D, PPL, PRF1, PRMT5, PROM1, PTCH1, PTGES3, PTPRN2, PTTG1, QRSL1, RACGAP1, RAP2C, REEP5,
REG1A, REG3A, RFC5, RIPK4, RMND1, RPS6KA3, RRS1, RSL1D1, RTN2, S100A10, SDC2, SELENOP, SERPINB1, SERPINF1, SERPINI1, SFN, SH3BGRL, SLC24A3, SLC25A12, SLC25A14, SLC27A2, SLC35A3, SLC75A1, SMYD2, SORD,
SOX9, SPATS2L, SSBP2, STAB1, STK26, SUCLG2, TACSTD2, TBC1D4, TBXA2R, TCFL5, TCL1A, TENM1, TFF3, TGFBI, TIAM1, TIMELESS, TLE1, TM4SF1, TMEM45A, TNC, TNF, TNFRSF21, TNIP2, TNNT1, TOX,
TPBG, TPSAB1, TPSB2, TRIM14, TRIM16, TUBB6, TYMS, UBE2C, UBL3, UTP14A, VAMP1, VCL, VDAC1, VSIG4, WEE1, WSB2, WWTR1, XPO7, XRCC5, ZMIZ1, ZNF589, ZNF652

Down-regulated or lower (243):
LAMB1 LGALS2 PLLP SEC61B TARP UFM1 MYBPC1 NFAT5 MICAL2 HSPA2 IFNGR1 IRS2 S100A12 DLC1 MFGE8 LPCAT1 FADS1 CCDC102B RAB11FIP1 MB MYH10 EAF2 RYBP PTGIS IFI27
TFPI2 DNAJB1 IL6 NEU1 GABRP GAS6 PRKAR2B MGLL SCGB2A1 PLAAT3 BIRC2 FNDC3B GRB14 NUDT9 RABGGTB FBLN5 ASS1 GUK1 TCTA OAT CX3CL1 TSPAN13 S100P RTN3 HMOX1
SOAT1 CAP2 TRIM2 THBS2 EIF4EBP1 ATP6V0D1 COXFA4L2 STUB1 CA2 VAC14 MCOLN1 SELE CHI3L1 ARL2BP G0S2 SLC2A10 PTK2B FBLN2 CD40 KDELR3 MMP1 EXT1 PLEKHM1 WIPI2 PIK3R1
ENPP4 INTS6 CAMK2N1 LBH HOPX FTH1 HYOU1 PRKD1 DDIT3 TGM2 DEFA4 IKZF1 SLC39A8 FAM169A ACAA1 ACP5 GSTT1 PRG2 PLD3 VWF BAD DAPK1 ZBTB38 TNFRSF10B UBE3B
MUC5B PLK2 APOD AQP1 TNNC1 VAT1 SHB CLGN RPS27L KRT14 TST SLC3A2 MYO1D ACKR1 EGR3 ITGA3 TMED5 DDAH1 DDIT4 ADGRF5 HSPA1A NPC1 APLP2 DNAJB9 NEDD9
BAG3 SLIT2 SIRPA CST1 SLC1A1 CRYAB GSTM3 RGS4 GPX7 FAM120A ARNT2 NANS RRAGD PDZK1 TCF7L1 CD1E PADI2 PLPPR1 CTSD TXNIP GALNT11 BSG ICAM2 RARRES2 WASL
IPO13 LTF ITGAM EGR2 HSPA6 SPTAN1 ADH1B PPP1R3C MYL2 HERPUD1 SH3BGRL3 ADGRG2 PTP4A1 DHDDS PAGE4 CKM ANXA1 SERPINE2 PAPSS2 BRD4 PLXNC1 DNAJB4 SPINK2 FADS2 IGFBP4
ST3GAL5 GRN CTH GADD45A UPP1 CSTA ADO EPHX1 MAP1LC3B DUSP11 ARPC1A COQ8A ALDH2 TIMP3 PPBP CHAC1 INHBA CX3CR1 NRP1 NFE2 NLGN4X CHRDL1 E2F2 DENND1B BSDC1
GULP1 RAB40B MAGED1 VEGFA CXCL1 CARS2 ADGRL4 ARID1A RRP12 PRDX2 MFAP5 THY1 PSAP FADS3 CITED2 BAX NDFIP1 SELPLG HSPA13 TBX2 TTN IER5 ANO1 DPP4 AOX1
CSF2RB DKK1 TMEM70 TPP1 NR4A2 LDHB SLC47A1 SNAPC1 JUND HSPB8 NPDC1 MOXD1 NFATC3 PLAAT4 PDLIM5 MCAM ZNF331 SNAI2
